GSE233679 12 V 8 NICOTINAMIDE HUMAN
Homo sapiens, Enrichr library RummaGEO DrugPerturbations 2025

Study: GSE233679
Set type: genes differentially expressed after treatment with a drug or compound
Resource: https://rummageo.com/

Up-regulated or higher (8):
- ALOX15B (arachidonate 15-lipoxygenase type B)
- BAALC (BAALC binder of MAP3K1 and KLF4)
- MLH3 (mutL homolog 3)
- MT1M (metallothionein 1M)
- SNX25 (sorting nexin 25)
- TENM1 (teneurin transmembrane protein 1)
- TYRP1 (tyrosinase related protein 1)
- ZSWIM9 (zinc finger SWIM-type containing 9)

Down-regulated or lower (11):
- GPR82 (G protein-coupled receptor 82)
- TOB2 (transducer of ERBB2, 2)
- THRB (thyroid hormone receptor beta)
- PYHIN1 (pyrin and HIN domain family member 1)
- NANOS3 (nanos C2HC-type zinc finger 3)
- L3MBTL4 (L3MBTL histone methyl-lysine binding protein 4)
- PATE4 (prostate and testis expressed 4)
- FERRY3 (FERRY endosomal RAB5 effector complex subunit 3)
- CPSF4L (cleavage and polyadenylation specific factor 4 like)
- PLA1A (phospholipase A1 member A)
- CFHR2 (complement factor H related 2)
